Organism: Homo sapiens
Source: Harmonizome dataset Tahoe Therapeutics Tahoe 100M Perturbation Atlas
Set type: drug perturbation
Association: gene-drug perturbation associations by differential expression of gene following drug perturbation
Measurement: gene expression by RNA-seq

Increased expression (100):
- TXNRD1 (thioredoxin reductase 1)
- FTH1 (ferritin heavy chain 1)
- PABPC1 (poly(A) binding protein cytoplasmic 1)
- RTN4 (reticulon 4)
- PM20D1 (peptidase M20 domain containing 1)
- FGB (fibrinogen beta chain)
- TFPI2 (tissue factor pathway inhibitor 2)
- GRAMD1B (GRAM domain containing 1B)
- WDR43 (WD repeat domain 43)
- CYP1B1 (cytochrome P450 family 1 subfamily B member 1)
- NAMPT (nicotinamide phosphoribosyltransferase)
- USP3 (ubiquitin specific peptidase 3)
- HSP90AA1 (heat shock protein 90 alpha family class A member 1)
- TPM3 (tropomyosin 3)
- PTMA (prothymosin alpha)
- FAM168A (family with sequence similarity 168 member A)
- NPM1 (nucleophosmin 1)
- PSMD14 (proteasome 26S subunit, non-ATPase 14)
- TOP2A (DNA topoisomerase II alpha)
- YBX3 (Y-box binding protein 3)
- ZNF292 (zinc finger protein 292)
- CCNL1 (cyclin L1)
- EIF3H (eukaryotic translation initiation factor 3 subunit H)
- RAD21 (RAD21 cohesin complex component)
- FTL (ferritin light chain)
- BCLAF1 (BCL2 associated transcription factor 1)
- HNRNPA2B1 (heterogeneous nuclear ribonucleoprotein A2/B1)
- FXR1 (FMR1 autosomal homolog 1)
- YBX1 (Y-box binding protein 1)
- TPD52 (tumor protein D52)
- NTN4 (netrin 4)
- KMT2E (lysine methyltransferase 2E (inactive))
- CAPZA2 (capping actin protein of muscle Z-line subunit alpha 2)
- RHEB (Ras homolog, mTORC1 binding)
- KLF6 (KLF transcription factor 6)
- ENAH (ENAH actin regulator)
- ANKRD28 (ankyrin repeat domain 28)
- CXCL2 (C-X-C motif chemokine ligand 2)
- PPP2R2A (protein phosphatase 2 regulatory subunit Balpha)
- OLA1 (Obg like ATPase 1)
- EEF2 (eukaryotic translation elongation factor 2)
- SF3B2 (splicing factor 3b subunit 2)
- SLC7A11 (solute carrier family 7 member 11)
- SRGN (serglycin)
- NUP58 (nucleoporin 58)
- WWOX (WW domain containing oxidoreductase)
- HBS1L (HBS1 like translational GTPase)
- NQO1 (NAD(P)H quinone dehydrogenase 1)
- MIS18BP1 (MIS18 binding protein 1)
- EIF4A1 (eukaryotic translation initiation factor 4A1)
- OSBPL9 (oxysterol binding protein like 9)
- SEMA3C (semaphorin 3C)
- TNPO1 (transportin 1)
- KHDC4 (KH domain containing 4, pre-mRNA splicing factor)
- TPX2 (TPX2 microtubule nucleation factor)
- CTNNB1 (catenin beta 1)
- IFIT2 (interferon induced protein with tetratricopeptide repeats 2)
- WBP11 (WW domain binding protein 11)
- EEF1A1 (eukaryotic translation elongation factor 1 alpha 1)
- HSP90AB1 (heat shock protein 90 alpha family class B member 1)
- CYRIB (CYFIP related Rac1 interactor B)
- BIRC2 (baculoviral IAP repeat containing 2)
- PUM1 (pumilio RNA binding family member 1)
- AP2B1 (adaptor related protein complex 2 subunit beta 1)
- RBM33 (RNA binding motif protein 33)
- PPP3CA (protein phosphatase 3 catalytic subunit alpha)
- PSMA3 (proteasome 20S subunit alpha 3)
- DHX15 (DEAH-box helicase 15)
- RYBP (RING1 and YY1 binding protein)
- TFG (trafficking from ER to golgi regulator)
- RBM8A (RNA binding motif protein 8A)
- ADAM17 (ADAM metallopeptidase domain 17)
- ARHGEF12 (Rho guanine nucleotide exchange factor 12)
- WTAP (WT1 associated protein)
- PLEKHB2 (pleckstrin homology domain containing B2)
- EPB41L2 (erythrocyte membrane protein band 4.1 like 2)
- ARL5B (ARF like GTPase 5B)
- NCEH1 (neutral cholesterol ester hydrolase 1)
- ACSL3 (acyl-CoA synthetase long chain family member 3)
- CENPF (centromere protein F)
- NCKAP1 (NCK associated protein 1)
- RPS27A (ribosomal protein S27a)
- ANLN (anillin, actin binding protein)
- HSPA8 (heat shock protein family A (Hsp70) member 8)
- PAWR (pro-apoptotic WT1 regulator)
- TMED10 (transmembrane p24 trafficking protein 10)
- LAPTM4A (lysosomal protein transmembrane 4 alpha)
- ATP5F1B (ATP synthase F1 subunit beta)
- FGG (fibrinogen gamma chain)
- PTP4A2 (protein tyrosine phosphatase 4A2)
- PPP2CA (protein phosphatase 2 catalytic subunit alpha)
- GULP1 (GULP PTB domain containing engulfment adaptor 1)
- RPL19 (ribosomal protein L19)
- IST1 (IST1 factor associated with ESCRT-III)
- TRA2B (transformer 2 beta homolog)
- ADAM9 (ADAM metallopeptidase domain 9)
- CSPP1 (centrosome and spindle pole associated protein 1)
- SPAG9 (sperm associated antigen 9)
- AREG (amphiregulin)
- RNF145 (ring finger protein 145)

Decreased expression (100):
GAPDH, ERO1A, PITPNC1, THSD4, MT2A, DOCK4, CMIP, IGFBP3, VIM, SAMD4A, TMSB10, FMNL2, PYGL, ROBO2, SMOC1, FNDC3B, SHANK2, ACTG1, FLNB, EGFR, LDHA, ARHGAP26, TRIO, SVIL, DYNC1H1,
DOCK5, KCNMA1, AGAP1, S100A6, UBASH3B, P4HB, PLOD2, IER3, ACTN1, POTEF, BASP1, SERPINE2, ELL2, GBE1, VCL, HLA-B, PDE4D, CUX1, MYO1E, S100A10, EXT1, ARHGEF28, CFDP1, MCL1, MTHFD1L,
DHRSX, TPM1, DST, MAML3, SLC35F3, PHLDB2, EHBP1, NDRG1, SNX14, NEBL, PTPRJ, NF1, FAM107B, MORF4L2, PTPRM, ZSWIM6, HIVEP2, GPRC5A, UTRN, ZBTB20, BIRC6, BICC1, USP34, TTC28, SIPA1L1,
VPS13B, ASAP2, ARIH1, EPAS1, SUPT3H, IGFBP4, NUMB, ASAP1, GLG1, ITCH, GSK3B, ATG7, CAVIN1, COPA, EIF4G3, RAB7A, CTBP2, ANGPTL4, CYTH1, GOLGA4, TPT1, CALM1, NHS, ATXN1, RAP1GAP2

Gene set: Benztropine (mesylate)_NCI-H2030
Benztropine (mesylate) perturbation in NCI-H2030 cell line (Tahoe Therapeutics)
